# CPC018 HEPG2 6H-sib 1893-10.0

Organism: Homo sapiens
Source: Enrichr library LINCS L1000 Chem Pert
Set type: genes differentially expressed after treatment with a drug or compound
Resource: https://clue.io/

Up-regulated or higher (68):
- HSPH1 (heat shock protein family H (Hsp110) member 1)
- DNTTIP2 (deoxynucleotidyltransferase terminal interacting protein 2)
- B4GALT1 (beta-1,4-galactosyltransferase 1)
- DBP (D-box binding PAR bZIP transcription factor)
- ITFG2 (integrin alpha FG-GAP repeat containing 2)
- ASGR1 (asialoglycoprotein receptor 1)
- OXCT1 (3-oxoacid CoA-transferase 1)
- ALDH7A1 (aldehyde dehydrogenase 7 family member A1)
- HBB (hemoglobin subunit beta)
- NPEPL1 (aminopeptidase like 1)
- DNAJC4 (DnaJ heat shock protein family (Hsp40) member C4)
- ARHGAP12 (Rho GTPase activating protein 12)
- ZNF821 (zinc finger protein 821)
- ZNF83 (zinc finger protein 83)
- EIF4B (eukaryotic translation initiation factor 4B)
- STXBP1 (syntaxin binding protein 1)
- CD80 (CD80 molecule)
- NR1H2 (nuclear receptor subfamily 1 group H member 2)
- MELK (maternal embryonic leucine zipper kinase)
- ARAP2 (ArfGAP with RhoGAP domain, ankyrin repeat and PH domain 2)
- KBTBD11 (kelch repeat and BTB domain containing 11)
- GPD2 (glycerol-3-phosphate dehydrogenase 2)
- ARL4A (ARF like GTPase 4A)
- APOE (apolipoprotein E)
- KIF1B (kinesin family member 1B)
- INVS (inversin)
- DTL (denticleless E3 ubiquitin protein ligase adapter)
- RNF34 (ring finger protein 34)
- KAT8 (lysine acetyltransferase 8)
- DNAH3 (dynein axonemal heavy chain 3)
- AFF1 (ALF transcription elongation factor 1)
- CENPN (centromere protein N)
- GUF1 (GTP binding elongation factor GUF1)
- PCK2 (phosphoenolpyruvate carboxykinase 2, mitochondrial)
- AOC2 (amine oxidase copper containing 2)
- KCNMA1 (potassium calcium-activated channel subfamily M alpha 1)
- KAZN (kazrin, periplakin interacting protein)
- IL6ST (interleukin 6 cytokine family signal transducer)
- JMJD7 (jumonji domain containing 7)
- H2BC8 (H2B clustered histone 8)
- SGF29 (SAGA complex associated factor 29)
- FOXI1 (forkhead box I1)
- BAZ2A (bromodomain adjacent to zinc finger domain 2A)
- DSP (desmoplakin)
- AAK1 (AP2 associated kinase 1)
- AGO2 (argonaute RISC catalytic component 2)
- AKAP13 (A-kinase anchoring protein 13)
- EPS8 (EGFR pathway substrate 8, signaling adaptor)
- ITCH (itchy E3 ubiquitin protein ligase)
- LHCGR (luteinizing hormone/choriogonadotropin receptor)
- KATNA1 (katanin catalytic subunit A1)
- ELAVL2 (ELAV like RNA binding protein 2)
- NPBWR2 (neuropeptides B and W receptor 2)
- C6orf62 (chromosome 6 open reading frame 62)
- ARHGAP33 (Rho GTPase activating protein 33)
- TRAM2 (translocation associated membrane protein 2)
- CASKIN2 (CASK interacting protein 2)
- DDB2 (damage specific DNA binding protein 2)
- PVALB (parvalbumin)
- ELK4 (ETS transcription factor ELK4)
- PMP22 (peripheral myelin protein 22)
- KCNK1 (potassium two pore domain channel subfamily K member 1)
- NUP133 (nucleoporin 133)
- HYOU1 (hypoxia up-regulated 1)
- CHD3 (chromodomain helicase DNA binding protein 3)
- ITGA10 (integrin subunit alpha 10)
- THRA (thyroid hormone receptor alpha)
- TGM2 (transglutaminase 2)

Down-regulated or lower (39):
- ACOX1 (acyl-CoA oxidase 1)
- ACSBG1 (acyl-CoA synthetase bubblegum family member 1)
- ADCY2 (adenylate cyclase 2)
- AKR1C1 (aldo-keto reductase family 1 member C1)
- ALX3 (ALX homeobox 3)
- APOOL (apolipoprotein O like)
- ATP6V0C (ATPase H+ transporting V0 subunit c)
- BCAM (basal cell adhesion molecule (Lutheran blood group))
- BNC2 (basonuclin zinc finger protein 2)
- CAPNS1 (calpain small subunit 1)
- CAPRIN1 (cell cycle associated protein 1)
- CCDC15 (coiled-coil domain containing 15)
- CCNH (cyclin H)
- CDHR1 (cadherin related family member 1)
- CR2 (complement C3d receptor 2)
- DACH1 (dachshund family transcription factor 1)
- EPB41L1 (erythrocyte membrane protein band 4.1 like 1)
- FAM53B (family with sequence similarity 53 member B)
- FGA (fibrinogen alpha chain)
- FRZB (frizzled related protein)
- GM2A (ganglioside GM2 activator)
- HERC6 (HECT and RLD domain containing E3 ubiquitin protein ligase family member 6)
- MAGEB2 (MAGE family member B2)
- ME2 (malic enzyme 2)
- MPP3 (MAGUK p55 scaffold protein 3)
- MTCL1 (microtubule crosslinking factor 1)
- MYO1F (myosin IF)
- NMT1 (N-myristoyltransferase 1)
- PRKAR1B (protein kinase cAMP-dependent type I regulatory subunit beta)
- PYCR1 (pyrroline-5-carboxylate reductase 1)
- SMYD3 (SET and MYND domain containing 3)
- STAT1 (signal transducer and activator of transcription 1)
- ZNF783 (zinc finger protein 783)
- ZNF787 (zinc finger protein 787)
- ZNF79 (zinc finger protein 79)
- ZNHIT2 (zinc finger HIT-type containing 2)
- ZNHIT3 (zinc finger HIT-type containing 3)
- ZNHIT6 (zinc finger HIT-type containing 6)
- ZSCAN12 (zinc finger and SCAN domain containing 12)
